Organism: Homo sapiens
Source: Enrichr library LINCS L1000 Chem Pert
Set type: genes differentially expressed after treatment with a drug or compound
Resource: https://clue.io/

Up-regulated or higher (34):
ABCA1, ARHGAP19, ARHGAP22, ARHGAP33, ARHGAP35, ATP2A3, CCNC, CD40, CD44, EN1, FAM234B, HSPB6, ID4, IQCH, KRT5, MAP2K2, MEIS3P1, MRPL24, MT1G, MTMR7, NABP1, NBR1, NCR3, NPM1, NRIP3,
OGT, PPFIBP2, PPIA, PPID, PPP2R5D, PTPN13, RFC5, TM9SF1, TMPRSS3

Down-regulated or lower (59):
- ABCA5 (ATP binding cassette subfamily A member 5)
- ABCA6 (ATP binding cassette subfamily A member 6)
- ABCG4 (ATP binding cassette subfamily G member 4)
- ACKR5 (atypical chemokine receptor 5)
- ADAMTS9 (ADAM metallopeptidase with thrombospondin type 1 motif 9)
- AFM (afamin)
- AMACR (alpha-methylacyl-CoA racemase)
- AP3S2 (adaptor related protein complex 3 subunit sigma 2)
- APOBR (apolipoprotein B receptor)
- APOC1 (apolipoprotein C1)
- ARHGAP25 (Rho GTPase activating protein 25)
- ARID4B (AT-rich interaction domain 4B)
- ARIH2 (ariadne RBR E3 ubiquitin protein ligase 2)
- ARPC2 (actin related protein 2/3 complex subunit 2)
- ASCL3 (achaete-scute family bHLH transcription factor 3)
- ASPN (asporin)
- ATG9A (autophagy related 9A)
- ATP6V1D (ATPase H+ transporting V1 subunit D)
- BHLHE40 (basic helix-loop-helix family member e40)
- BNIP3L (BCL2 interacting protein 3 like)
- BSPRY (B-box and SPRY domain containing)
- C1GALT1 (core 1 synthase, glycoprotein-N-acetylgalactosamine 3-beta-galactosyltransferase 1)
- CA12 (carbonic anhydrase 12)
- CALM1 (calmodulin 1)
- CAT (catalase)
- CCHCR1 (coiled-coil alpha-helical rod protein 1)
- CD4 (CD4 molecule)
- CD47 (CD47 molecule)
- CDC25B (cell division cycle 25B)
- CES3 (carboxylesterase 3)
- CHIC2 (cysteine rich hydrophobic domain 2)
- CNTLN (centlein)
- CREB3L1 (cAMP responsive element binding protein 3 like 1)
- CTSE (cathepsin E)
- DNAH3 (dynein axonemal heavy chain 3)
- DNAI2 (dynein axonemal intermediate chain 2)
- DNAJB4 (DnaJ heat shock protein family (Hsp40) member B4)
- DSG2 (desmoglein 2)
- EIF2B3 (eukaryotic translation initiation factor 2B subunit gamma)
- ELF5 (E74 like ETS transcription factor 5)
- FBXL6 (F-box and leucine rich repeat protein 6)
- FBXO46 (F-box protein 46)
- FERMT2 (FERM domain containing kindlin 2)
- GLI2 (GLI family zinc finger 2)
- GNPDA1 (glucosamine-6-phosphate deaminase 1)
- H2BC5 (H2B clustered histone 5)
- HNRNPH2 (heterogeneous nuclear ribonucleoprotein H2)
- JMJD6 (jumonji domain containing 6, arginine demethylase and lysine hydroxylase)
- LINC00574 (long independently transcribed non-coding RNA 574)
- METRN (meteorin, glial cell differentiation regulator)
- MISP (mitotic spindle positioning)
- MYL9 (myosin light chain 9)
- PLK1 (polo like kinase 1)
- PRR7 (proline rich 7, synaptic)
- PSMD2 (proteasome 26S subunit ubiquitin receptor, non-ATPase 2)
- RECK (reversion inducing cysteine rich protein with kazal motifs)
- SOX11 (SRY-box transcription factor 11)
- YJU2 (YJU2 splicing factor homolog)
- ZNF586 (zinc finger protein 586)

Gene list: CPC013 PC3 24H-s1249-10.0
